Organism: Mus musculus (genes given as human orthologs)
Source: ChEA3 benchmark signatures
Content: genes that go up after a single transcription factor is knocked out, knocked down or overexpressed (GEO study)

Genes (251):
GLIPR2, SSBP4, PDE4B, FAS, MMP13, LGALS9, PTGES, SASH1, FBLIM1, PLAC8, IL6, CLEC4D, LAMB1, CASP4, IL33, GREM1, S100A8, A4GALT, SYNPO, GASK1B, SLIT2, HELZ2, TOR3A, SAA3P, PTPRN,
COTL1, PDPN, DDR2, TGFB1I1, IRF7, USP18, CTNND2, OAS2, IL1A, BLNK, MCAM, IGFBP7, TUBB2B, IRX1, CAMP, SPEG, SORD, EREG, PET100, CNDP2, JAK3, GPR162, CYB5A, IFITM3, LCN2,
COL1A1, ACTA2, HLF, MGST2, PLA1A, DCN, FBLN1, DNMT3L, ST3GAL1, KANK2, RENBP, DACT1, SEMA3C, STMN4, PIGT, ISG15, CASP1, APOBR, LPL, CRIP1, PLEKHA3, SEMA4G, PSMB8, RORB, TMEM176A,
HES7, EIF4G2, LAMA5, PARP9, CD82, FKBP7, GPC4, MT2A, NREP, SLC30A3, TMEM176B, EEF1A2, GSTM2, RBPMS, BST2, LTBP2, LMO7, COL6A2, CARD10, PHLDB2, CDH11, SMG6, UPP1, SLC16A2, CORO2A,
EIF4G3, MOGAT2, MMP10, RTP4, STEAP4, SLIT3, PARM1, IRX2, STAB1, PARP12, KRT19, C3, ADAR, SVEP1, CD302, STAT1, GPSM3, THBD, FSTL3, FOSL2, CXCL10, RBP1, DBNDD2, CXCL12, WFS1,
CPXM1, COL18A1, FMN1, IFIT1, INPP5J, EFEMP1, GGT1, CTH, HOXA1, IFI44, GPR153, MITF, CHAC1, RGS10, GBP3, SLC22A23, HS3ST1, CRYAB, SFMBT2, RHOJ, SLC39A4, NIPSNAP1, TMT1B, IRS2, BMP2,
GSTA4, PLEC, VCAM1, CAVIN2, IL33R, NSG1, SERPINE2, IFT70B, CLDN3, IFIT3, EIF2AK2, CPLX2, PRKRA, TTC39C, PTGR1, LIMS2, IRGM, TRIM25, SYCE2, GATA2, ADAMTS7, CCK, CX3CL1, ISL1, CCL17,
RAMP3, MRC2, CCL5, AIF1L, EPHX1, CCL7, GBP7, ETV4, IGFBP5, TGM2, CCL2, CDSN, ACOD1, MARCKSL1, DBN1, ATOSB, SERPINI1, RIPK3, SLC11A1, MNDA, PTPRF, FBXO2, TNNT2, LGALS3BP, FBLN2,
CH25H, LILRB4, CTSC, SERPINB2, UGT1A10, TBX3, SLCO2A1, RSAD2, NRCAM, CSF3, TNFAIP2, PROCR, ALDH3A1, COL16A1, PAWR, SV2A, IGFBP3, PARP14, ENPP2, OAS3, GDPD5, GBP2, UNC5C, ARSI, NKD2,
LAMA4, TMEM45A, CLMP, MMP3, ENO2, SERPINH1, IGFBP6, ADGRL1, OLFML2B, MACROD1, FXYD5, MINK1, OASL, TCN2, PRODH, H2BP2, CLEC2D, IFIH1, GAS6, ALDH1A1, CACNB3, SNRPN, NMI, NKAIN1, XDH,
IL13RA2

Experiment: SOX2 KD MOUSE GSE64965 CREEDSID GENE 2616 UP
